Organism: Homo sapiens
Source: CM4AI KOLF21J CRISPRi Gene Perturbation Atlas, Harmonizome

Up-regulated genes (215):
ABCA10, ABHD15, ACOT12, ACSL6, ADH1A, ADRB1, ADRB2, AGRP, ALDH1L2, ALDH8A1, ALG10B, ALOXE3, BLNK, BMP3, C3orf52, C4orf50, C5AR1, C5orf46, CA7, CABP4, CACNG1, CALHM5, CAMK2A, CARNS1, CATIP,
CCDC17, CCN3, CD177, CD2AP, CD68, CD86, CD8B, CDC20B, CDKN2B, CFAP144, CHIT1, CIAPIN1, CLDN34, CLEC1A, COL5A3, CST7, CTNNA2, CYSRT1, DCST1, DLX4, DNAJC24, DSG3, DYTN, ECEL1, EDAR,
EED, EFCAB9, EIF3C, EIF4A2, EMP2, ENPP3, EPHA5, EPO, EVPLL, F2RL2, FAM81A, FBLN1, FBXO4, FERRY3, FGF16, FOSB, FOXG1, FRK, GCNT3, GET4, GGT5, GLRA3, GLT1D1, GLYATL1B, GNGT2,
GRHL3, GRM6, GTSF1, H3-7, HGD, HORMAD2, HPCAL4, HR, HSBP1, HTR3C, IFIT1B, IFT54, IL1R1, IL27, IQCN, IRX1, ITGA8, JAML, KCNK15, KCNMB1, KHDC1, KHDC3L, KLHL6, KPNA7, L3MBTL3,
LCT, LILRB5, LOXL4, LRG1, LRRC14B, LRRC31, LY75, LY96, MAL2, MEA1, MISP3, MPL, MRPS14, MS4A1, MS4A13, MUC5B, MYH13, NANOS3, NCF1, NETO1, NOD2, NPFFR1, NPIPA9, OC90, OCM2,
OLFML1, OR2B6, OTP, OXER1, P2RY13, P3H3, PAGE4, PAX7, PCDHA2, PCDHGA12, PDE4DIP, PDIA2, PDILT, PDZD9, PGLYRP2, PLAAT4, PMP2, POF1B, POPDC2, POU1F1, PPBP, PSG4, PTGFR, RADX, RAE1,
RANBP3L, RASSF7, RAX, RFX6, RGPD4, RNF222, RNF224, RPEL1, RPL11, RPL21, SDSL, SF3B6, SH2D1B, SHE, SHISA3, SLC2A2, SLC39A12, SLC46A2, SLC51B, SLC6A17, SLC6A2, SNPH, SPATA16, SPINK6, SPOCK2,
SRGN, STMN4, STRA8, SUCLA2, SULT2A1, SULT2B1, SYNPO2, TAS2R19, TBC1D3I, TBX15, TCEA3, TEKT5, TEKTL1, TEX101, TFAM, TFEC, TIE1, TMEM191B, TMEM229A, TMOD4, TMT1B, TNFRSF6B, TP73, TRIM77, TRNT1,
TXNDC9, UBXN2A, UGT2A3, UNC13C, VAX2, VPREB3, WNT3A, WNT9B, ZC3H11D, ZNF132, ZNF143, ZNF280D, ZNF557, ZNF823, ZSCAN32

Silenced gene: SGSM2
